Organism: Homo sapiens
Source: Enrichr library LINCS L1000 Chem Pert
Set type: genes differentially expressed after treatment with a drug or compound
Resource: https://clue.io/

Up-regulated or higher (23):
- AAK1 (AP2 associated kinase 1)
- ABCC5 (ATP binding cassette subfamily C member 5)
- AKIRIN2-AS1
- AKR1A1 (aldo-keto reductase family 1 member A1)
- CLCNKB (chloride voltage-gated channel Kb)
- DNTTIP2 (deoxynucleotidyltransferase terminal interacting protein 2)
- EIF4B (eukaryotic translation initiation factor 4B)
- ELOVL6 (ELOVL fatty acid elongase 6)
- IFNA2 (interferon alpha 2)
- IMPG1 (interphotoreceptor matrix proteoglycan 1)
- KAT7 (lysine acetyltransferase 7)
- KHDRBS3 (KH RNA binding domain containing, signal transduction associated 3)
- LOX (lysyl oxidase)
- MARS1 (methionyl-tRNA synthetase 1)
- NR0B1 (nuclear receptor subfamily 0 group B member 1)
- NRXN2 (neurexin 2)
- PRKX (protein kinase cAMP-dependent X-linked catalytic subunit)
- PRPF18 (pre-mRNA processing factor 18)
- PRY (PTPN13 like Y-linked)
- PSORS1C2 (psoriasis susceptibility 1 candidate 2)
- RAD50 (RAD50 double strand break repair protein)
- SHTN1 (shootin 1)
- ULK2 (unc-51 like autophagy activating kinase 2)

Down-regulated or lower (18):
ADAM17 ARRB2 CASP2 CSTF1 DBP DCPS DLEC1 HCG4 HLTF INPP1 LSR MIF MNAT1 OXA1L PIN1 RBM15B TSPAN6 ZDHHC6

Gene set: CPC019 MCF7 24H-BRD-K74840245-10.0
